# CPC018 MCF7 24H-r(-)-2,10,11-trihydroxyaporphine-10.0

Organism: Homo sapiens
Source: Enrichr library LINCS L1000 Chem Pert
Set type: genes differentially expressed after treatment with a drug or compound
Resource: https://clue.io/

Up-regulated or higher (23):
- RRAGA (Ras related GTP binding A)
- NPR2 (natriuretic peptide receptor 2)
- ERAP1 (endoplasmic reticulum aminopeptidase 1)
- PTPN12 (protein tyrosine phosphatase non-receptor type 12)
- WSB2 (WD repeat and SOCS box containing 2)
- ABHD5 (abhydrolase domain containing 5, lysophosphatidic acid acyltransferase)
- ACO2 (aconitase 2)
- DPT (dermatopontin)
- AMACR (alpha-methylacyl-CoA racemase)
- EDA2R (ectodysplasin A2 receptor)
- WNT7A (Wnt family member 7A)
- ZNF821 (zinc finger protein 821)
- IL16 (interleukin 16)
- PKLR (pyruvate kinase L/R)
- CGGBP1 (CGG triplet repeat binding protein 1)
- ARHGAP26 (Rho GTPase activating protein 26)
- AOX1 (aldehyde oxidase 1)
- NMT1 (N-myristoyltransferase 1)
- RGS5 (regulator of G protein signaling 5)
- P2RY2 (purinergic receptor P2Y2)
- PGM5 (phosphoglucomutase 5)
- CASKIN2 (CASK interacting protein 2)
- CDKN1C (cyclin dependent kinase inhibitor 1C)

Down-regulated or lower (30):
ABCD3, FGFR3, INF2, PIK3R4, ATP6V0A2, CHRDL1, NUBP2, NET1, MAP4K5, ME2, PRDM16, DYNLL1, PTPN21, PIGF, ANKRA2, CLINT1, BAZ2A, PCLAF, CCR1, NR4A2, APMAP, TCERG1, GNB5, FTSJ1, AHCYL2,
ALDH6A1, CCL18, ATP6V0E1, AAGAB, ING1
